Organism: Homo sapiens
Source: Enrichr library LINCS L1000 Chem Pert
Set type: genes differentially expressed after treatment with a drug or compound
Resource: https://clue.io/

Up-regulated or higher (164):
ADH1B, ADI1, ADIPOQ, ADIRF, AIDA, ALDH5A1, ALDH6A1, AMFR, ANKRD36B, AOC1, AOX1, AQP1, AQP3, ASPN, ATF3, BBLN, BIK, BLNK, BTG2, C5AR1, C7, CADM1, CAMP, CCL20, CCL5,
CD302, CD4, CD46, CD9, CEACAM6, CFD, CILP, CLC, CLEC7A, CNPY3, COL11A1, CPE, CPVL, CREB1, CSF1R, CST3, CTSC, CXADR, CXCL8, CYBB, DENND1B, DUSP4, EFEMP1, EGFL6, EGR1,
EGR3, EIF5A, EPB41L4B, EPHX1, ERBB4, EXPH5, F11R, F13A1, FABP4, FAM149A, FAM171A1, FBLN1, FCER1G, FCGR3B, FGFR3, FGL2, FLRT2, FOSB, FPR1, FRY, FYB1, G0S2, GADD45B, GDE1, GNAI1,
GNLY, GNMT, GPC4, GPM6A, GPNMB, GRB14, GUCY1A1, GUK1, GUSBP3, HBB, HCAR3, HGF, HLA-DPA1, HSD11B1, IDS, IER3, IFITM1, IL7R, ITGBL1, ITM2C, KIF5C, KNG1, KRT18, KRT8, LAMP3,
LCN2, LSR, LTBP1, MAN1A1, MAOA, MDFIC, MFAP5, MYO6, NMU, NR4A1, NR4A2, PARP8, PBLD, PCLO, PDE2A, PDE9A, PDZD2, PGGHG, PLBD1, PLLP, PPT1, PRF1, PRKAR2B, PRKCI, PRKCQ,
PTGDS, RAB25, RAPGEF5, RARRES2, RBP1, RBP4, RNF130, ROBO1, S100A8, SCNN1A, SELENOP, SEPTIN6, SERINC5, SERPINF1, SFRP4, SH3GL3, SH3YL1, SLC6A8, SORL1, SPINT1, SPON1, SYNGR2, TCTN1, TFPI, TFPI2,
TIMP3, TMSB15A, TPD52, TSPAN13, TSPAN7, TYROBP, VAMP8, VAV3, VNN1, VSIG4, VTCN1, WASF1, XIST, ZNF331

Down-regulated or lower (106):
- INHBB (inhibin subunit beta B)
- CYP1B1 (cytochrome P450 family 1 subfamily B member 1)
- KRT14 (keratin 14)
- PNP (purine nucleoside phosphorylase)
- CLTA (clathrin light chain A)
- GABRP (gamma-aminobutyric acid type A receptor subunit pi)
- RAE1 (ribonucleic acid export 1)
- PSMD11 (proteasome 26S subunit, non-ATPase 11)
- TXLNA (taxilin alpha)
- TRAPPC3 (trafficking protein particle complex subunit 3)
- SOX9 (SRY-box transcription factor 9)
- RPS4Y1 (ribosomal protein S4 Y-linked 1)
- BLMH (bleomycin hydrolase)
- TM4SF1 (transmembrane 4 L six family member 1)
- PCM1 (pericentriolar material 1)
- HSPH1 (heat shock protein family H (Hsp110) member 1)
- PEX11A (peroxisomal biogenesis factor 11 alpha)
- DDIT4 (DNA damage inducible transcript 4)
- IGFBP5 (insulin like growth factor binding protein 5)
- PEG10 (paternally expressed 10)
- IER5 (immediate early response 5)
- UBE2S (ubiquitin conjugating enzyme E2 S)
- PLK1 (polo like kinase 1)
- DNAJA1 (DnaJ heat shock protein family (Hsp40) member A1)
- CDC20 (cell division cycle 20)
- KEAP1 (kelch like ECH associated protein 1)
- PTX3 (pentraxin 3)
- NUP62 (nucleoporin 62)
- PEF1 (penta-EF-hand domain containing 1)
- FZD7 (frizzled class receptor 7)
- CALML5 (calmodulin like 5)
- ADAMTS5 (ADAM metallopeptidase with thrombospondin type 1 motif 5)
- GRB10 (growth factor receptor bound protein 10)
- SNAI2 (snail family transcriptional repressor 2)
- GCLM (glutamate-cysteine ligase modifier subunit)
- PSMG1 (proteasome assembly chaperone 1)
- HK1 (hexokinase 1)
- RASA1 (RAS p21 protein activator 1)
- KRT6B (keratin 6B)
- TYMS (thymidylate synthetase)
- NES (nestin)
- DDX3Y (DEAD-box helicase 3 Y-linked)
- CHERP (calcium homeostasis endoplasmic reticulum protein)
- HMOX1 (heme oxygenase 1)
- SERPINB2 (serpin family B member 2)
- UBE2C (ubiquitin conjugating enzyme E2 C)
- SMC4 (structural maintenance of chromosomes 4)
- FHL2 (four and a half LIM domains 2)
- PUF60 (poly(U) binding splicing factor 60)
- TNFRSF11B (TNF receptor superfamily member 11b)
- ARHGAP29 (Rho GTPase activating protein 29)
- ADGRG2 (adhesion G protein-coupled receptor G2)
- SPP1 (secreted phosphoprotein 1)
- UBR4 (ubiquitin protein ligase E3 component n-recognin 4)
- PLIN2 (perilipin 2)
- DNAJB1 (DnaJ heat shock protein family (Hsp40) member B1)
- MARCKS (myristoylated alanine rich protein kinase C substrate)
- KLHL41 (kelch like family member 41)
- TSPYL5 (TSPY like 5)
- MYO10 (myosin X)
- DDX39A (DExD-box helicase 39A)
- KCNJ16 (potassium inwardly rectifying channel subfamily J member 16)
- FABP7 (fatty acid binding protein 7)
- CD44 (CD44 molecule (IN blood group))
- CD24 (CD24 molecule)
- TIPARP (TCDD inducible poly(ADP-ribose) polymerase)
- FOSL1 (FOS like 1, AP-1 transcription factor subunit)
- EIF2S2 (eukaryotic translation initiation factor 2 subunit beta)
- TRAM2 (translocation associated membrane protein 2)
- XBP1 (X-box binding protein 1)
- AKR1B10 (aldo-keto reductase family 1 member B10)
- SLC16A3 (solute carrier family 16 member 3)
- CCNA2 (cyclin A2)
- PACSIN2 (protein kinase C and casein kinase substrate in neurons 2)
- PCNA (proliferating cell nuclear antigen)
- HMGCS1 (3-hydroxy-3-methylglutaryl-CoA synthase 1)
- PLPP3 (phospholipid phosphatase 3)
- KRT15 (keratin 15)
- IDI1 (isopentenyl-diphosphate delta isomerase 1)
- CSE1L (chromosome segregation 1 like)
- MARCKSL1 (MARCKS like 1)
- VCP (valosin containing protein)
- KIF20A (kinesin family member 20A)
- ZIC1 (Zic family zinc finger 1)
- FBL (fibrillarin rRNA 2'-O-methyltransferase)
- WSB1 (WD repeat and SOCS box containing 1)
- PTTG1 (PTTG1 regulator of sister chromatid separation, securin)
- MMP7 (matrix metallopeptidase 7)
- LBR (lamin B receptor)
- CLTC (clathrin heavy chain)
- WEE1 (WEE1 G2 checkpoint kinase)
- EPS8 (EGFR pathway substrate 8, signaling adaptor)
- ETV5 (ETS variant transcription factor 5)
- HSPA8 (heat shock protein family A (Hsp70) member 8)
- KRT7 (keratin 7)
- PBK (PDZ binding kinase)
- MYBPC1 (myosin binding protein C1)
- ARHGEF2 (Rho/Rac guanine nucleotide exchange factor 2)
- ALDH1A1 (aldehyde dehydrogenase 1 family member A1)
- POU2AF1 (POU class 2 homeobox associating factor 1)
- TIMM9 (translocase of inner mitochondrial membrane 9)
- PWP1 (PWP1 homolog, endonuclein)
- TXNRD1 (thioredoxin reductase 1)
- SNRNP40 (small nuclear ribonucleoprotein U5 subunit 40)
- USP22 (ubiquitin specific peptidase 22)
- CSNK1D (casein kinase 1 delta)

Set: LJP006 HS578T 24H-CGP-60474-0.37
